# CPC004 HA1E 6H-bithionate sodium-10.0

Organism: Homo sapiens
Source: Enrichr library LINCS L1000 Chem Pert
Set type: genes differentially expressed after treatment with a drug or compound
Resource: https://clue.io/

Up-regulated or higher (104):
CD40, ZXDB, DHCR7, ATP6V0C, C5, AKR1C2, ABCA6, DHX38, UTP25, PTK2B, ZNHIT6, DBH, ARHGAP35, DCUN1D4, PSMD9, HSD17B11, MAPRE3, EDA, EPOR, RBM15B, ZNHIT3, PLS1, UBE2C, ABCA5, ZNF79,
CPA4, MELK, ADH5, DCAF10, ZNHIT2, ASMT, PKP3, ZP2, HSPH1, MVB12B, DNAH9, GRID2, AP3S2, GYS1, CTF1, HNRNPA3, ALPG, GREM2, ZNF787, PPP2R5D, LDLRAP1, COL8A2, ZNF783, ZPBP, SNCA,
DYNC2LI1, CDHR1, ABCC6, IGHM, FUT6, STXBP2, C6orf62, C2CD5, PYY, APEX1, DICER1, THAP11, ATP2A3, SMC1A, COPS7A, ATAD2, CRB1, GPER1, CYP2J2, HFE, GRM4, CFH, HEMK1, MNAT1, EPAS1,
ITPR3, ADCY2, HTR3A, ERLIN1, ANK2, ADCYAP1, CCL25, UNC93B1, H4C3, GAR1, PLXNA1, ABCC2, CBLL1, DPM2, FUBP1, DNMT3L, ZNHIT1, PRKAG2, MAIP1, TRIM13, APOE, ASRGL1, PLXDC1, SYNGR3, ZRSR2,
ENDOU, ADAM10, PPFIBP2, CDH3

Down-regulated or lower (37):
- ATP2B1 (ATPase plasma membrane Ca2+ transporting 1)
- GRN (granulin precursor)
- RGS2 (regulator of G protein signaling 2)
- CHPF2 (chondroitin polymerizing factor 2)
- NR0B1 (nuclear receptor subfamily 0 group B member 1)
- NFATC4 (nuclear factor of activated T cells 4)
- EPS8L2 (EPS8 signaling adaptor L2)
- COPZ1 (coat protein complex I subunit zeta 1)
- UBE3C (ubiquitin protein ligase E3C)
- GMDS (GDP-mannose 4,6-dehydratase)
- ASAH1 (N-acylsphingosine amidohydrolase 1)
- AP1M2 (adaptor related protein complex 1 subunit mu 2)
- CREBL2 (cAMP responsive element binding protein like 2)
- ALDOA (aldolase, fructose-bisphosphate A)
- ACAA2 (acetyl-CoA acyltransferase 2)
- DKK3 (dickkopf Wnt signaling pathway inhibitor 3)
- IQSEC3 (IQ motif and Sec7 domain ArfGEF 3)
- ABHD2 (abhydrolase domain containing 2, acylglycerol lipase)
- CACNB1 (calcium voltage-gated channel auxiliary subunit beta 1)
- CEP135 (centrosomal protein 135)
- ARID5B (AT-rich interaction domain 5B)
- DPY19L2P2 (DPY19L2 pseudogene 2)
- XBP1 (X-box binding protein 1)
- AREG (amphiregulin)
- NR0B2 (nuclear receptor subfamily 0 group B member 2)
- POP4 (POP4 ribonuclease P/MRP subunit)
- KNOP1 (lysine rich nucleolar protein 1)
- TSKU (tsukushi, small leucine rich proteoglycan)
- APC2 (APC regulator of Wnt signaling pathway 2)
- CLEC1B (C-type lectin domain family 1 member B)
- PTPRF (protein tyrosine phosphatase receptor type F)
- HNRNPL (heterogeneous nuclear ribonucleoprotein L)
- GNAI3 (G protein subunit alpha i3)
- ATP2B3 (ATPase plasma membrane Ca2+ transporting 3)
- B3GALT2 (beta-1,3-galactosyltransferase 2)
- REEP4 (receptor accessory protein 4)
- HEBP1 (heme binding protein 1)
